Organism: Homo sapiens
Source: Enrichr library LINCS L1000 Chem Pert
Set type: genes differentially expressed after treatment with a drug or compound
Resource: https://clue.io/

Up-regulated or higher (55):
DPT, MTCL1, MEIS3P1, ATP6V0E1, MELK, ALDH18A1, AP1M2, AGRN, MIA2, BSPRY, PTMA, DDX4, CDH3, ALDOB, CEP68, LAMB4, CDC14B, MISP, POLD4, DCAF11, FBXO9, AP1S1, CDC45, CCR3, PTK2B,
HSP90B1, KIF1C, GPC1, CALD1, AKAP8L, EDA, ZNF586, ENPP1, TFAP2A, ARID1A, SMC1A, CREB1, SYNGR3, ADH5, CLU, HLTF, DICER1, RSRP1, CTF1, BMAL1, APBA1, NREP, GBE1, DVL1, AHCYL2,
ADCY2, AASS, ENSA, CACYBP, NBR1

Down-regulated or lower (28):
ABCG1, ADAMTS8, ADRB3, AMDHD2, AP2S1, ARHGEF6, ATRX, ATXN10, CAPNS1, CYP2A7, DAXX, DLGAP4, DSC3, DUSP3, ELAVL1, EPRS1, FKBP4, GNPAT, MACF1, METTL16, MPP3, NRF1, OTOF, PNLIPRP2, PTPRK,
STAT5B, TAPBPL, TP53BP2

Set: CPC006 SW620 6H-isoliquiritigenin-10.0
